Gene list: AB-09-EA37_10uM
Species: Homo sapiens
Database: Harmonizome dataset NIBR DRUG-seq U2OS MoA Box Gene Expression Profiles
Description: Dose=10uM (Novartis)
Set type: drug perturbation
Association: gene-drug perturbation associations by differential expression of gene following drug perturbation
Measurement: gene expression by RNA-seq

Increased expression (763):
HSPA1A UBC MMP1 EIF1 SLC3A2 SQSTM1 RPL23 DNAJB1 SPRR2A RPL12 HSPA6 RSL24D1 CXCL8 TPT1 ATP6V0B FTL RPL9 TMBIM6 SERPINB2 RPL15 RPL37 SPRR2D FTH1 MT2A RACK1
SSR3 RPL4 UPP1 RPL32 RPS2 RPS13 PSMB4 NBEAL1 ESM1 CXCL3 DEFB103B ATF4 IL1A RPS6 MMP3 PPIB RPL31 MYCT1 ZFAND2A SPINK1 PFDN5 OCIAD2 TIMP1 UBA52 SRGN
RPS24 RPS18 MMP10 EEF1B2 RPL3 RPLP1 RPL26 HSPA5 GLRX CCL3 HERPUD1 HSPA1B DCDC2C RPL7 SDF2L1 EIF3L RPL10A EEF1D SOD1 PRDX5 RPS9 RPS8 RPL36AL CCL20 CEBPB
RPL27A CSF2 EMC3 RPLP2 TM4SF1 RPL38 RPL7A GADD45A PTGS2 TAGLN3 EIF3K EEF1A1 RPS3A RPL13A GABARAPL1 CD44 RPL35A HSPA8 NDRG1 KRTAP21-2 RPL22 RPS4X HSP90AB1 HSP90B1 DUSP12
FOSB TXNRD1 MANF PPP1R15A SSR4 IER3 DDIT3 RNF181 PSMB3 CRELD2 HYOU1 PSMB2 BAG3 OLAH MAP1LC3B2 PSMB7 KRT34 BTN3A3 CRYAB UBB LAMB3 SSR2 AADAC LY96 TNF
BLVRB SELENOK HMOX1 TMEM119 PLAUR GZMB FAM241B AKR1C1 GDF15 SARAF PSMC4 GMNN SERP1 WBP2 DDOST RND3 TRIB3 SEC61G CYP4F11 TRMT112 SPCS3 DERL1 MT1E NFKBIA GSTO1
PHLDA2 NME2 MAFF RPS21 SERF2 ACTC1 NOP53 CD63 ARF4 MAFG TRIM54 PRR9 ATP6V0E1 UFD1 HSPE1 MCFD2 HSP90AA1 UBALD2 SERINC3 CCL26 RPL27 TUBA1C RPS20 BCAP31 AKR1C2
PPP3CA RPL5 ZFP36L1 SCG5 CALR AREG TMEM158 SOD2 FOS FRG2 TNFRSF12A PELO FOSL1 PLEKHB2 IER2 RPSA KDELR1 DNAJB9 MAP1LC3B SMAGP PDIA6 CXXC1 OSBP2 MYC PEA15
SLC25A6 BIRC3 EIF3F ANTXR2 FBXO32 NRIP3 UNKL SHC1 SPANXD NAV3 TMSB10 GCNA CYB5R1 PSMB1 LURAP1L RPL29 PIM3 DNAJA4 RPS7 HLA-E ALDH2 RPL35 CRELD1 P4HB IL6R
GCNT2 MT1H HLA-A RNASE1 LETM2 NAT8 MLLT11 ARRDC4 NR4A2 SELENOS PRDM1 SFTPA2 IL24 NUCB1 CLU SDC4 COX4I1 FAM219A ETV5 BTG1 CANX RPL30 IL11 EGFL7 TMTC1
HLA-B UNCX CACNA2D4 TMED2 CPEB4 P4HA2 KLHL21 TNFAIP3 COX7A2L NHSL2 DNAJB11 SLC1A5 CCN2 MRPL13 ARL9 BCL11B ITPR2 HSPD1 RORA XAGE1A ST13 PPY SEC11C NUDT21 ABHD2
SLC38A1 MT1X PSMA5 GHITM HKDC1 ZC3H12A BLOC1S2 UFM1 PSMD4 PDIA3 ZNF669 RPS27A TNFRSF10B ARHGEF2 RPS17 SLC7A11 IGFL2 YBX3 DUSP10 PLPP5 SPANXB1 MAP2K3 CCL3L1 SLC20A1 CLEC1B
HMGA1 PFDN2 PHF1 TRIML2 SAMD4B B4GALT3 ARL14 BCL2A1 SGMS2 GDAP1L1 EIF3H XBP1 ZFAND5 C3orf52 CNIH1 RPL6 SLC66A1 WIPI2 B3GNT5 AEN PLAU POPDC2 COX6A1 CAMLG SYVN1
RPL8 FAU NME1-NME2 SGK1 OSER1 SESN2 B4GALNT1 RPL28 MRPS6 COA6 CEBPG CCNB1IP1 SRXN1 CASP4 PLK3 DUSP5 TOX4 FAM110A LTAP1 TARDBP ACOT13 CD40 SAP18 NDUFAB1 TXNL1
SLC9A9 TMED10 TMCO1 STT3B CT45A10 PTX3 TSPYL2 OAF IRAK2 VIM TRAM1 RBM11 KLF2 ITPRIP JOSD1 NPC1 ABHD3 TNFSF9 ADM STARD4 EXOSC1 LPXN MMADHC TRIM26 BMP2
SAA2 TMEM59 TFPI SLC38A6 TMEM33 NCF2 ALOXE3 HM13 GCLM UBFD1 CBLL1 CHRNA5 RPL34 PSMA3 BRF2 SLC2A3 CD55 SLC39A14 TFG PSMC2 ARHGAP25 HSPB8 RGMB NDUFB4 ZNF697
POU2F2 MILR1 GOLT1B KCTD5 FKBP2 CD3D PPP1R18 IL15RA MSN MRNIP TRAF1 ALG3 RPS15A PABPC1 DCP1A SUN3 ATP2C1 GNG12 RAMACL EEF1G IL6ST C1orf52 ROBO4 RAB5IF STX3
UBE2D3 SEC24D TRIB1 MCF2L AP2B1 A2M ARC PLCXD2 MOGAT1 VMA21 SEC61B EPHA2 ATP6V1G1 LRRC37B REEP5 CREB5 TAF1D AGO2 NFKBIZ INHBA CLDN1 STT3A CHGA CD163L1 ASGR1
SEL1L ZNF280A LHFPL2 PTRH2 RPS12 TNPO1 HEBP2 NDUFA6 ATF3 EMP1 ITGAX FABP5 PPP4R4 BNIP3 KDM2A FAM174A ZNF844 PLAA METAP2 PSMD11 MXD1 MMP28 CREBRF CCL2 CGRRF1
BRD2 RPL23A DDA1 CREM SRPRB SGPP1 KISS1 RNF152 M6PR GALR2 PLIN2 SNAI1 TTC17 PSMD2 CARD6 RFPL4AL1 NDUFC2 CSNK2B SERPINB8 LSM11 BSDC1 TMX2 RPS16 IER5 PROCR
CACYBP ZNF622 WDR45 MORN2 ZNF547 NSA2 GNG11 PSMD6 TMEM86A RPL36 ARF6 NBPF15 RPL26L1 ZSWIM6 PI4K2A BEX2 SDCBP DDX10 SURF4 NEDD4L ACD APP LGALS8 CA8 SLU7
LAPTM4A ERCC1 ABL2 CHIC2 TNIP1 ATG13 YIPF6 G0S2 RNF10 AHCY ANKRD42 VSTM1 ADIPOR1 SYPL1 LGALS3 ADRB2 MRPL32 TM4SF19 TAF13 EIF3M DNAJA1 VMP1 SYNJ1 MSX1 RNF114
SERINC1 USP14 CSGALNACT2 HGS SLPI DEDD2 UFC1 KCMF1 SAMD8 MAX MOSMO ARMCX5-GPRASP2 FLYWCH1 TMBIM1 VEPH1 OSTC DNAJC3 KRT6A ZNF701 ABCB1 NPIPB5 ZSWIM4 DYNLL2 MLKL NOL7
ATP9A TRNP1 KITLG PACC1 CDC42SE1 HDAC9 CERS6 RTN4 CYSTM1 HSPH1 RAB5A RPL19 LSMEM1 COPA ST3GAL1 TOMM20 SLC7A5 RELB GDI1 MUC12 NETO1 IL2RG TMEM254 DAGLB TM2D2
RBM39 NUMB DAND5 RHOB STK17A ZMAT3 HOXA9 TEPSIN CORO2B CDC42EP2 SH3RF1 TTI2 FOXD1 HBA2 KRT33B ARMCX1 CT45A8 LEPROTL1 CD274 NIPAL3 SPNS1 FUBP1 IL20RB PPIF EIF3D
RICTOR LIN37 KIF3B DPF3 EDEM1 SH3BP5L PHC2 DYNC1I1 PPP6C RPS11 EIF1B LYPLAL1 SYS1 CLDND1 NUDT4 CLINT1 ZDHHC9 MBD4 MRPL18 PITHD1 INSIG1 VCP SLC41A2 HES7 NKIRAS2
GRB2 TAX1BP1 TBX3 FZD8 CERS2 ITM2C RNASEK NSUN3 AUP1 GSR PELI2 MAD2L1BP RBM24 PRDM4 PAG1 PCYT1A ULBP2 CALCOCO1 NLRP3 TPBG NDUFV2 ZBTB20 UCHL3 SPANXA1 PSMD14
ZNF703 CDO1 PSMA1 RGPD1 RUBCN NDUFAF5 SLAMF7 BFAR USP45 GABPB2 ANG RNF149 ABHD4 RPL14 PGF MKRN1 SRP19 RPN1 ZSCAN20 PLEKHM1 BEST1 LTBR TMEM170A CD164 MYSM1
CIAO2B SLC2A14 PDLIM4 PTHLH ZFYVE1 SNX21 RETREG3 TATDN1 STX16 RAB39B CISD1 RPS23 UBE2G1 HPCAL1 RAB38 EIF5A2 B3GALNT2 RPN2 ARFGAP1 RDH13 SAT2 DMAP1 RPS10 ZNF678 CHMP2B
SLC26A11 RAB6D FLNC CMYA5 PDIA4 KLF6 UGDH AP4B1 ERRFI1 ATG12 ETS1 SUPV3L1 IFFO1 MAFK UTP25 OSGIN1 WSB1 KPNA4 TMED7 ETNK1 CMTM6 EFR3B SLC16A1 SSBP1 DRC4
TAF1C ADPRHL1 RIOK3 MRPS15 GPBP1L1 GANAB BCL2L13 RPL36A-HNRNPH2 GPATCH2L LRRC8B MOK PYURF TXN2

Decreased expression (1586):
DHRS2 DTYMK CENPM BIRC5 VPS72 JPT1 TPM1 TUBB TMSB4X COX8A STMN1 POLR2L PHPT1 CLPTM1L RAB34 PDZD2 SIVA1 AP1M2 TFDP1 NDUFAF8 TACC3 S100A2 REXO2 HNRNPD MCM3
TK1 CCDC85B FDXR CISD3 PDXK COMMD4 TRIP6 MRPL14 ID3 ANAPC11 ID1 MRPL30 CKB TPI1 MAGED1 SMARCB1 MYL6 TRAPPC1 CDC20 THY1 GSDMD HAPLN1 GPC1 CCT7 CDK4
RRM2 FAM50A ATOX1 DDB2 RBP1 ENO1 NDUFV1 GPX1 UBE2C PDLIM1 PAFAH1B3 ARF5 ZNF749 SNRPC SNRPB TSPO MDK LMNA KRT8 SPARC XRCC6 PCLAF LGALS1 DNMT1 TAGLN
EEF1A2 TUBG1 PPM1G LAGE3 CCNI PRPF19 VKORC1 JTB AP2M1 GALK1 DNAJC5 PXMP2 AKR7A2 MRPL41 MRPL12 NTHL1 ECHS1 ZNF580 PPP1CA METRN MEA1 PMEPA1 SDC1 SAC3D1 NCAPH2
NDUFB10 COL16A1 HDGF EDN2 MCM6 NEK6 SLC33A2 TRIM28 PPDPF VPS28 FADS2 PTOV1 LRIG1 KRT80 CENPX SNX17 LOC112694756 SUMO2 ANAPC15 AP2S1 UQCC3 NNMT MRPS11 SNRPA PCLO
TMSB15B ERG28 AURKB DNAJC9 CAPNS1 NF2 ROMO1 DNAJC8 UQCC2 UQCR11 GNAS PTGES2 ZDHHC12 C1orf122 MVP PKM CDCA4 NDN PMM1 MRPS34 TBCB NME3 BEX3 APOBEC3B NAT14
SRMS NREP SF3B5 S100A6 KRT17 NELFE GSTM4 KRT10 PLCXD1 MTG1 CALM2 OGG1 PIKFYVE MCM7 TMEM160 TBCD PTMA NAA38 CNFN BCL7C KIF2C IMPA2 ECH1 MARCKSL1 SNRNP25
MYBL2 ANXA8L1 SREBF1 LRPAP1 PRDX2 POP7 CALM3 DGCR6L FOXP1 ATP5MC1 NEDD8 DPM3 POLR2F MICOS10 SH3D19 POLD1 SERPINB6 NDUFA2 UQCR10 HCFC1R1 MXD3 AKIP1 GNB1 FXYD6-FXYD2 CYB5A
EIF6 IMPDH2 LSM4 PARK7 TWF2 POLR3K XPO1 KRT75 FIS1 DDAH2 MFAP2 PGP SCRN2 KIF20A FSCN1 PDLIM2 CD320 ARHGEF39 KRT81 STUB1 HNRNPAB NUDT8 CRIP2 PPP1R13L CTXN1
BOP1 MTLN TNNI3 TIPE1 PRPF31 LOXL4 TUBB4B S100A4 ARL3 TSTD1 HAGHL POLA2 CDK5 PAF1 ANXA11 PARP2 NIPSNAP1 PRNP NDUFS2 NONO UCP2 ASAH1 METRNL PAQR4 GAS6
COTL1 SNRPN KIF18B PPIE CHD4 KCNJ3 KIFC1 TRAIP PRPF8 EDARADD AHNAK2 CMTM3 LOXL1 TNNT2 ANAPC5 DLGAP5 CAMK1 ACTG1 FOXS1 JUND COL1A1 STARD8 CXCL14 UACA GALE
UQCRC1 RNF187 IDH2 EIF3B GPS1 YDJC PFKL UBA1 OXLD1 CARHSP1 TYMS RPS28 RNASEH2C PCYT2 FLOT1 UBTF USP5 MELK TROAP POLD2 ESYT1 ROGDI GAMT RTN4R HIRIP3
TXNL4A COMTD1 C19orf33 EEFSEC ITGAE HSPBP1 STOML2 SYNGR1 PSRC1 EIF4E2 PDLIM7 ZNHIT1 PBK BMP4 NAXE MAF AFG3L2 CRABP2 GSN STX10 CCDC167 CSDC2 ARL2 NHP2 GINS2
CDCA3 NDUFB7 LYPD6 DPP3 FOXO6 P4HTM SCD JPT2 ARL4C GID8 ACTR1B PCIF1 DYNLL1 HSPB1 TIMM10 NEFL CDC25C TMEM238 EIF4EBP1 LAMTOR4 TIMM8B PCBP4 MTHFD1 POLR2E CENPF
FN3KRP NDUFA13 CENPA PTPRA TCF15 THOC6 EHD2 KANK2 KCNMB4 DCTPP1 TEDC2 NUDT16L1 DAG1 ANP32B S100A9 SLC22A17 TOP2A PRAF2 LAMA5 NAGLU TIMM13 PSORS1C1 ACKR3 GXYLT2 RNASEH1
RRP36 ECI1 A1BG SDR39U1 DMAC1 ALDH3B1 TUFM BUB1B MYL2 NME4 MIEN1 WNT11 UPF3A MUC1 F2R BCAR1 CBX2 DCPS RBFA MKI67 HOMER3 POLE DDX41 SAFB METTL26
SLBP HYAL2 SLC25A1 B4GAT1 BRICD5 EIF5AL1 CCDC80 CAV1 TSEN34 KIF4A ANXA10 POC1A NT5DC2 UBL4A CCHCR1 RASSF7 DDTL PPP2R1A PTPRF LMBR1 PGRMC2 SCO2 GPC4 HNRNPA3 CPNE1
PKMYT1 DUSP28 OLFML3 ADI1 NUCKS1 ETHE1 CST3 MCM5 ATP5MF LSM7 SLC25A10 CDKN2C UGP2 ESPL1 TIMCC FIBCD1 MTCH1 FBXO9 RTCB RNF34 IGFBP5 PAXX WDR18 CHID1 ACOD1
RING1 RAD54L MYH10 SSNA1 DDX6 HSD17B10 RASA4B FASTKD4 UBAC1 PLEKHJ1 CALM1 CCDC28B POLR2I ASL CCDC137 RIMS3 PEF1 DCXR RPS14 TNNT1 RBM3 FAM20C TMEM106C DBN1 PPP4C
ASF1B DNAJB2 TAGLN2 MVK GNB1L APLP1 ZCCHC24 PACSIN3 CSE1L NXN POTEF TMEM109 FEN1 TGM1 MPG HR ARHGEF17 AP1S1 SERPINE1 AURKA MYL9 PIF1 APRT PTK7 FES
CCDC9B MED25 HMGB1 C1orf53 CDKN3 P3H4 RAB6B PLXNB2 TUBA1B ALDH16A1 SPATA33 DDX54 FHL2 SF3B3 CNPY4 RTL8C SPTB NCAPD3 TRAF7 TIMM17B MN1 JPH3 SDC2 TRPC4AP SMG9
SIPA1 COL18A1 TAF6 SLC35B2 KHK SCCPDH IPO4 DHRS4 RTF2 MVB12A POLR1A SMARCA4 INKA2 LDHA URGCP-MRPS24 HRCT1 IFITM2 TSLIG3C CLTA FIBP SF3B2 TSEN15 VAC14 INPP5J ANP32A
ILF2 TCEA2 LAYN RPP25L SERTAD4 TRIP10 ZNF428 SSC4D FLNA MZT2A NDUFB2 NIT1 MRPL20 DNPH1 SPTAN1 ELOB CASTOR1 PHLDB1 BLOC1S1 SUPT16H YWHAH PFN1 TNS3 GUK1 FRMD5
POMZP3 KIFC2 MOV10 MAB21L4 DCBLD1 EXOSC7 SUN2 ACAA2 E2F2 SCAND1 GSTZ1 NOTCH3 AK1 PRR11 ALOX5 EME1 SUV39H1 SDHA ILKAP SYT12 MBLAC1 CCM2 SORT1 LONP1 TCP11L1
HOOK2 EID2B PLCE1 CDIP1 PLAC8 USP39 BCAT2 NUDT14 MRI1 MAGED2 RUSC1 RUNX2 THOP1 ZFYVE21 ALDH1B1 TSPAN31 HNRNPC PRR5L NTPCR TLN1 NFIB CKAP5 PSD3 TPX2 RAB20
TMEM9 EZH2 LSM2 TRIOBP FHOD1 TTF2 C1QTNF12 FKBP1B PARVG SEPHS1 HMX2 BRK1 SPAG5 MRPL48 ATP5F1D FAAP20 RBM8A DUT PLCB3 FZD2 HDGFL2 SALL2 UBE2E3 C22orf39 PIMREG
ITFG2 TSPAN4 CBX1 PRPF6 RTL8A ATP5F1A CROCC MPST PNKP ARHGEF40 DNPEP MMP24 ICMT UQCRQ DYNLT1 NDUFAF6 LMCD1 CBX5 CLIC3 KLHL25 ANAPC16 TRAP1 NCAM1 YWHAE IGF1R
RNPEP TXNRD2 BOK DECR2 UBA3 GLIPR2 KPTN HDAC6 NIPSNAP3A JMJD7-PLA2G4B PPP1R9B SLC2A4RG SH3BP5 CADM3 LRRC14 ZSCAN2 CNN3 RAN ZNF511 NUBP2 BABAM2 WWOX PSMD8 LACTB MCRS1
HSD17B8 XPC AAAS SEPTIN3 HNRNPA2B1 SNF8 SIX5 ARPIN-AP3S2 SLX1B RRP1B GSTK1 NCKIPSD PPOX PROC COPS6 CCDC24 TANK PLPP4 TPGS2 KREMEN2 LFNG FBXO2 NDUFS8 PGAM4 MRC2
EPOR CYCS LAMC3 HMGB3 SMYD3 ITPA PSMC3 P3H3 RNF135 RUFY1 ZBED11 CALB2 PDE4A CD151 MED16 CREB3L1 ZNF467 KLHL12 D2HGDH FANCA MPRIP MYH9 TRMU N4BP1 YBX2
SMC5 CCAR2 ACOT7 MRPS18B ZMYM3 YEATS2 NDUFS7 E2F1 SHMT1 TMEM107 ING5 KDM1A RCOR3 HES6 ACOT1 LGALS3BP ANXA2 PRXL2B NCAPD2 CAMK1D FDFT1 LSM14B PIANP PANK4 UNC13D
IGSF9 ELFN2 CTDSPL QTGAL TCEAL2 DPYSL3 GTSE1 STRADA FAHD2A FUOM DRAP1 SPIRE2 CCDC102A TP53I11 ADD1 C19orf81 CLSPN ZBTB42 FUS MCRIP1 YIF1A KLHDC8B PNKD FGF21 SSH3
KNSTRN GTF3A UBE2J2 MUSK SYNPO KRT14 RIPOR1 PFKP NDUFA11 COX5B C1orf198 SNRNP70 PLK1 PHLDB2 ARHGEF11 LHPP LONP2 MICOS13 CDCA8 HMGN2 OBSL1 LINC02762 TGFBI FKBP1A MCM4
PHETA2 PPM1F CERCAM FAAP100 NOP56 SAMM50 SNRPG TMEM121 TIMP2 RUVBL1 PLEKHG3 HDAC3 TAF15 HACL2 BIRC7 GLI2 RNF138 EEPD1 CEP250 NT5C PFDN1 ASRGL1 ZWINT KCNIP3 HAPLN3
RASGEF1C DHCR7 FAM219B DOCK2 HAUS4 KIF11 SMAD7 MAN1B1 POLR2H SEMA3F SAMD11 DDX19A TSEN54 DENND10 MZT2B STK39 ASMTL AP2A1 CHCHD5 CAVIN1 PCOLCE THTPA MRPL49 CLEC11A RIPOR2
ATG4B MAPK12 RFLNB CCNB1 CROT PRC1 SMAD6 HRAS L1CAM ADGRB2 TMEM53 IQSEC1 BCL2L12 B9D1 METTL27 RAB15 STK32C NANOS3 COMMD7 ARVCF INTS1 AKR1B1 NUDT2 THAP8 DGCR2
LMNB1 PGM1 CAPN2 MAGEF1 FAM120C HDLBP ANAPC7 CNN2 PCCB SRR RNF144A ENO3 ACAP1 SDC3 GPSM2 EMC9 RIN3 IGFBP6 GLI3 PRIM1 NTMT1 ZBTB45 AJUBA STN1 SNUPN
GMPPB MRPL57 GADD45GIP1 SLC44A1 SCAMP3 NDRG3 KIF23 LPCAT4 GPN2 CTSH WNT6 NELFCD CHCHD6 NES CENPB GCDH JADE1 TBL3 GPX7 HMCES NXT1 PRPF4 BUD31 CATSPERH SMIM29
PMPCA GALNT17 MARVELD1 WDR13 COG4 RPS27L CDCA2 MTFP1 PHF19 HADH ERI3 IRF3 PATZ1 DUS2 RAB43 RHOBTB3 FAM168A PER3 FSTL3 FTSJ3 JADE2 C1QL1 IMPDH1 NDUFA7 FOLR2
GEMIN4 NUDT15 RHPN1 EPHB2 KRT18 BCAM HSH2D STEAP3 ENOSF1 ELAVL1 COL8A1 SLC29A2 LAMTOR2 SPSB2 HTATSF1 PRMT2 UROS PAOX ACBD6 PDCD7 RACGAP1 ZFYVE19 UBE2L6 CIRBP DBNL
RNPS1 LAPTM4B NDUFA9 TNS1 MAP3K20 CPA4 LNP1 CHD6 ENDOV PHF13 SKA1 FBXL15 NUDT6 LBHD1 RAB8A ARHGAP35 CDKN1B CHMP4B KLHL23 KPNA2 ALDH7A1 ESCO2 NDUFA3 DENR FKBP3
CKLF ARHGEF10 KIF22 BRAT1 CCDC62 ATP5PF PLAT SPECC1L MTERF4 TMEM271 LRSAM1 MFAP3L HDDC2 NINJ1 DUSP9 NEURL1B TIAM2 FANCI PTPN9 TGM2 AP4M1 CACNA1A SYNGAP1 C19orf73 ABCC3
FLOT2 RPL22L1 SYDE1 JPH4 YWHAQ C5orf46 MICALL1 ENTR1 MAPKAP1 MOGS OAZ1 CPSF1 RABL6 MPV17 ATP5ME DIPK1B RFC2 MLH1 RECQL4 NAP1L4 FAM114A1 FBXO44 RANBP1 NR2C2AP FSTL1
CDC42EP3 MXRA8 BCAS4 TAF11 HSD17B4 DYSF EIF3C SMARCD3 RARRES2 KPNB1 MCCC2 CNDP2 PICK1 CARS2 CCND3 TRIM58 SEMA3B EFNA4 MAP7D1 APEH SPAG4 PUSL1 BUB1 ARF3 CHST6
SFXN3 ASPSCR1 TARBP2 SPPL2A PRKRIP1 PODXL TMEM179B IRAK1 DTD1 ZFPL1 C19orf25 LCMT1 TTLL1 MRPL52 DCAF11 TOMM40 ADAMTSL5 TENM2 POP5 MRM2 CTSC XRCC1 CREB1 POLE4 CZIB
AMOTL1 PRDX1 HMGB2 ERBB2 PHLDA3 RNASE12 TMSB15C CRADD C6orf15 NOC4L DGCR8 USP13 TPM2 MSH6 P3H1 ZNF48 APBB1 RPL37A RTKN2 ADNP BLM C6orf136 ATAD3A ETV2 TXNRD3
KAT8 LTBP3 CNOT9 DMKN CCNB2 DIAPH3 BCS1L STIMATE RAB33B ACACA PLAC9 KANSL3 ENDOG CDT1 SELENON GRK6 CHST14 RMND5B MAGEA8 PMF1-BGLAP RRP7A MRPL23 TRIP13 VASH1 NACC2
DSN1 SCARA3 HOXC6 HNRNPLL CDC25B INTS11 UBAP2L DAAM2 SIRPA DHX30 DHRS11 TMPO EIF4G3 DEPDC1 VAMP5 RCCD1 CXXC5 FAM174C IFT22 BAZ1B PLXNB1 MGRN1 PUS1 PML CSK
PKIG NRTN ELP6 MRPS26 KLK6 RAB26 KLC4 GNB2 SUGP2 PTRHD1 BRCA1 CDK14 OGDHL ILF3 GATD1 LRRN2 HJURP SEPTIN5 FASN CCND1 SYTL1 WRAP73 AMPH GDPD5 MID1IP1
GTPBP3 SUPT20H ABLIM1 ITGB4 ERV3-1 ACBD4 SGCB TP53I3 TPGS1 GNB5 LMO1 NSD2 EPHX1 DHRS4L2 COL4A2 PRUNE1 RARG ZNF850 NPPB MYPOP PTPMT1 DPYSL2 RASD2 MXRA7 PTMS
SRPK2 PPP1R14B GALT TUBGCP2 MAP3K6 PNMA6A NDUFS6 GATA4 GNG5 FANCL SPATA2L ZNF248 CD81 RIBC1 MRPL43 KANSL2 C1QTNF2 NT5C3B IGFBP4 LRRC4C PIDD1 PIP4K2B CYBC1 LYPD1 FAM171A2
STRA6 PIH1D1 C20orf96 PCSK7 USP22 NIPSNAP2 SOAT2 PARVB LAS1L TRAF4 ARFIP2 ZNF76 ITGBL1 CDCA5 ACADVL RCAN3 MANBA TCF7L2 APEX2 TOMM7 KCNH3 TOPBP1 XRCC5 TMEM222 HOXA4
SNX8 CENPV FTSJ1 HAX1 RAD9A MGME1 STARD10 HOXC11 B3GAT3 MAPKAPK2 GAS2L1 FANCD2 SERBP1 ZNF395 SGSM2 FASTKD1 GLIS2 TEAD2 ABHD8 SHPK PPAN-P2RY11 MDFIC GRAMD4 SLC12A7 DCHS2
FPGS MCC HAUS8 GNAI2 CHEK2 TMEM131L PHGDH STK25 ITPKA CDAN1 HMGN3 NELFB HYLS1 LTBP4 COQ9 RAB11FIP4 ARFGAP2 DEXI TEDC1 MAPK8IP1 SOX12 DTX2 FANCG CYTH3 LCTL
MMACHC EZHIP ANO8 LRRN1 UBE2I POLR1B ACTL6A RBM6 GINS4 EXD3 SDHAF2 CABIN1 TCF19 ZNF446 ASAP3 GNAI1 SFXN2 ARRDC1 TBC1D24 ELMO3 PPM1D MRPS25 TNIP2 IQGAP3 PLEKHG2
TRIM6-TRIM34 SLC25A37 LRRC75B SYTL2 NAE1 SHOC1 MOB3B CCS MLST8 NRAS S100PBP NR2F2 COA3 ANLN CCSAP ASS1 MGAT5B NEIL3 PPP1R35 CEP76 BORA VARS2 SYCE1 PIK3IP1 TMEM219
FAM168B NANOS1 HACD3 SP8 CCDC106 TBC1D2 ZNF251 SDSL B4GALNT4 BBS2 AP1M1 RBFOX2 PPP1R7 ERH MAGED4B CINP TTYH1 WASHC5 LETM1 SPA17 EFEMP2 GPC2 MRPS14 NDST2 GET4
RASGRP2 CORT NUDC GNPTG CHTF18 PHRF1 PARD6G ZBTB34 CCDC152 EHBP1L1 WNT5B UNG HEXD LRRC20 PXDN COX7A2 EMC10 PLCB2 MRPL38 DNLZ PPIA DDIT4 SCX PCK2 TCF7L1
PIGQ PPP1CC C6orf47 CCNQ REM2 TEF PPP5C MPP7 EIF2AK4 DALRD3 PCBD1 MIOS TBC1D31 UXT ITGA3 RAB30 INTS8 TMEM134 ADRA1B PINX1 SLC12A4 ANTKMT APOLD1 PRELID1 TMEM176A
NPRL2 MAGEA11 GEMIN8 DIS3L KAT5 EML3 ADCK5 AGTRAP ZDHHC4 PDE6D TP53 EXOC3 TCF25 CACNB3 SPG21 NTM ARNT2 HNMT CHAMP1 DONSON CNOT10 ARMC7 INCA1 EDIL3 ACOT2
EED ZBTB25 STMN3 HOXC13 BMS1 TRIM14 UBN1 PRKDC EFTUD2 OSGEP ST3GAL5 IFI30 SKIL YPEL1 EIF2S2 USP1 SAFB2 SAPCD2 CBX3 VLDLR PRAME NUDT1 SH3TC1 GPR39 LMNB2
VAMP1 WDR5 BRI3BP PEX39 SESN1 NUAK1 POLR2J ASPHD2 PINK1 SMAD4 LSMEM2 ALDH3A2 NBPF1 IVNS1ABP IFI27L1 ANKRD13B SSBP4 GMPR2 EXOSC2 FZR1 MUTYH MUC3B CDK5RAP1 KTN1 MECR
MRPS7 PIGW OST4 SLC44A2 CIAO1 TRA2B PSMB9 MAP3K12 EBPL SNX5 EZR PDGFRL PRMT2IP TMEM14A TMEM116 CGB8 GFOD1 AIFM1 TSPAN7 TCFL5 ZBED8L IMMP1L RPS19BP1 EVL PCGF6
WDR76 STOML1 PODNL1 SCRIB BCKDK UBR7 HIBADH BRD3OS MRFAP1 SMIM12 NPPC
